Organism: Homo sapiens
Source: Enrichr library LINCS L1000 Chem Pert
Set type: genes differentially expressed after treatment with a drug or compound
Resource: https://clue.io/

Up-regulated or higher (100):
CBLL1, SNCA, B9D2, ADH5, ERLIN1, MTMR7, UBQLN2, DNAJB4, MAP2K2, STK10, JMJD7, IGF1R, DYNC2LI1, PTK2B, NR0B2, UCP3, PGAM1, CRBN, CCL17, PTPRC, IDUA, CYP2W1, NR0B1, MPC1, COL8A2,
XPNPEP2, ABCC5, KCNJ5, NOTCH2, GOLGA2, FBXO7, IL22RA1, MVB12B, FFAR2, PTPN21, KAZN, ADCYAP1, GRID2, CCL25, PROS1, EI24, CTRB2, KRT31, CHD5, ARF4, PGGT1B, KCNK5, INTS9, RBM15B, PRPF18,
TCF12, PLK1, LIMK1, MEIS3P1, ABCA6, HNRNPA3, PPIA, NOS2, DTL, LOC145678, PPP2R5D, CCKAR, CCR9, AFF1, COIL, CFH, REEP5, GAR1, NBR1, NPHP4, PTPN22, EIF1AX, MAIP1, KDM4B, DAPK1,
ASRGL1, BHLHE40, ALG12, DBH, PRPH, CDHR1, CD52, ABI2, DRD2, TM9SF1, LUM, HSD17B11, CD44, HUS1, FAM50A, PPFIBP2, DOCK6, CPED1, DDX31, NCR3, C2CD5, KAZALD1, FERRY3, ATP2B1, MAGOHB

Down-regulated or lower (61):
AAK1, ABHD2, ACTB, AKR1C1, AMD1, ANXA3, ARHGAP28, ARL1, ATG4B, ATOX1, ATP2B4, ATP6V1D, ATP8B4, ATXN7L1, BAD, BBS4, CA12, CASP10, CCDC33, CDC14B, CDC42, CES3, CHRM2, CLTA, CNN3,
CNOT4, COL18A1, DAG1, DEGS1, DHDDS, DNAJA2, DNASE1L1, DUSP3, EPRS1, EPS8L2, EXOC2, FLAD1, GPRASP3, GPX7, GUCY1A2, H2BC5, HADHA, HEBP1, HLF, HLTF, KIFBP, LAGE3, MELK, NAXD, NET1,
PGRMC1, QTGAL, SACK1E, SEC61A2, SNTB2, SQOR, STAT5B, SZRD1, TIMM17B, UBE3B, ZW10

Gene list: CPD003 MCF7 24H-verteporfin-10.0
